# CPC004 HA1E 24H-raf1 kinase inhibitor i-10.0

Organism: Homo sapiens
Source: Enrichr library LINCS L1000 Chem Pert
Set type: genes differentially expressed after treatment with a drug or compound
Resource: https://clue.io/

Up-regulated or higher (56):
CASKIN2 ABCC8 HIC2 ZNHIT3 ESR1 DSP HTR5A AKTIP ERG28 OLFML2B ULK2 SESN1 FKBP1A PPP1CA CGGBP1 AMDHD2 ABCE1 CLTB P2RY14 NRSN2 FAM153A HHLA1 INPP5D COL10A1 CLN3
IDH3A WASHC4 PPP1R15A IL12A DEFB1 HSP90AB1 CROCCP3 ZNF10 ATP2A3 ANAPC5 P2RY2 ZSCAN18 BTBD7 IL25 FAM149B1 ZNF787 APAF1 CTSE COPZ2 KRT31 ART3 ATXN1 HS3ST1 ALG8 RBCK1
IMPDH1 AKAP9 ABCC3 ZSCAN12 GLRA2 INVS

Down-regulated or lower (50):
GATA3, GLP2R, CYP2A7, PKP3, DCUN1D4, GUCY1B1, RGS2, HNF4G, CCHCR1, ATG9A, BEX4, CORIN, DMP1, GATA1, B9D2, CLTA, AKT1, AAGAB, GRID2, IGHM, EIF3M, BZW1, DR1, CENPC, RPP38,
FOXG1, C11orf71, DAPK1, GAPDH, BSPRY, NRG1, LDAH, HNRNPH2, SLC5A6, MAIP1, EML3, KLF3-AS1, APEH, KRT12, BCR, DMAC2, GYS1, TOP2A, ANG, AP3D1, CREB3L1, GOLGA1, CALM1, HFE, CDKN2D
